Gene set: CRCGN017_MCF10A.WT.HP_24H:J10
Species: Homo sapiens
Database: Harmonizome dataset Carcinogenome Chemical Perturbation Carcinogenicity Signatures
Description: caprolactam 99.8 um perturbation at 24 h in MCF10A.WT.HP (Carcinogenome)
Set type: small molecule perturbation
Association: gene-small molecule perturbation associations by differential expression of gene following small molecule perturbation
Measurement: gene expression by L1000 assay

Increased expression (11):
PTGS2, E2F2, SESN1, ACAA1, PRKAG2, ST6GALNAC2, EVL, MSRA, ZMIZ1, ITPKB, CNRIP1

Decreased expression (10):
- PCNA (proliferating cell nuclear antigen)
- HSPA8 (heat shock protein family A (Hsp70) member 8)
- C2CD5 (C2 calcium dependent domain containing 5)
- NPDC1 (neural proliferation, differentiation and control 1)
- KRT14 (keratin 14)
- MSN (moesin)
- TIPARP (TCDD inducible poly(ADP-ribose) polymerase)
- PHKA1 (phosphorylase kinase regulatory subunit alpha 1)
- SNX7 (sorting nexin 7)
- NUP88 (nucleoporin 88)
